CPC016 HT29 6H-puromycin dihydrochloride-10.0
Homo sapiens, Enrichr library LINCS L1000 Chem Pert

Set type: genes differentially expressed after treatment with a drug or compound
Resource: https://clue.io/

Up-regulated or higher (91):
- ABR (ABR activator of RhoGEF and GTPase)
- ACKR4 (atypical chemokine receptor 4)
- ADH5 (alcohol dehydrogenase 5 (class III), chi polypeptide)
- ADRA2A (adrenoceptor alpha 2A)
- AK2 (adenylate kinase 2)
- AKAP8L (A-kinase anchoring protein 8 like)
- AKR1B1 (aldo-keto reductase family 1 member B)
- AP2S1 (adaptor related protein complex 2 subunit sigma 1)
- APOE (apolipoprotein E)
- ARHGAP33 (Rho GTPase activating protein 33)
- ARHGAP35 (Rho GTPase activating protein 35)
- ARL4C (ARF like GTPase 4C)
- ASIC2 (acid sensing ion channel subunit 2)
- ASRGL1 (asparaginase and isoaspartyl peptidase 1)
- ATP11A (ATPase phospholipid transporting 11A)
- ATP2B2 (ATPase plasma membrane Ca2+ transporting 2)
- B4GALT6 (beta-1,4-galactosyltransferase 6)
- BSPRY (B-box and SPRY domain containing)
- C1QB (complement C1q B chain)
- C5 (complement C5)
- CASP6 (caspase 6)
- CCL25 (C-C motif chemokine ligand 25)
- CDH3 (cadherin 3)
- CDHR1 (cadherin related family member 1)
- CNOT8 (CCR4-NOT transcription complex subunit 8)
- CNTN1 (contactin 1)
- COL1A1 (collagen type I alpha 1 chain)
- COPZ2 (coat protein complex I subunit zeta 2)
- COQ8A (coenzyme Q8A)
- CPS1 (carbamoyl-phosphate synthase 1)
- CYP2W1 (cytochrome P450 family 2 subfamily W member 1)
- CYP51A1 (cytochrome P450 family 51 subfamily A member 1)
- DCAF10 (DDB1 and CUL4 associated factor 10)
- DICER1 (dicer 1, ribonuclease III)
- DNAH9 (dynein axonemal heavy chain 9)
- EDEM3 (ER degradation enhancing alpha-mannosidase like protein 3)
- EN1 (engrailed homeobox 1)
- ERLIN1 (ER lipid raft associated 1)
- EZH1 (enhancer of zeste 1 polycomb repressive complex 2 subunit)
- FAM149B1 (family with sequence similarity 149 member B1)
- FBXL12 (F-box and leucine rich repeat protein 12)
- HNF4G (hepatocyte nuclear factor 4 gamma)
- HNRNPA3 (heterogeneous nuclear ribonucleoprotein A3)
- HNRNPAB (heterogeneous nuclear ribonucleoprotein A/B)
- HOMER2 (homer scaffold protein 2)
- HSP90B1 (heat shock protein 90 beta family member 1)
- HSPH1 (heat shock protein family H (Hsp110) member 1)
- IFI44L (interferon induced protein 44 like)
- IGFBP1 (insulin like growth factor binding protein 1)
- ITGA2 (integrin subunit alpha 2)
- JPT2 (Jupiter microtubule associated homolog 2)
- JUN (Jun proto-oncogene, AP-1 transcription factor subunit)
- KCNF1 (potassium voltage-gated channel modifier subfamily F member 1)
- KLHL21 (kelch like family member 21)
- MAIP1 (matrix AAA peptidase interacting protein 1)
- MELK (maternal embryonic leucine zipper kinase)
- MNAT1 (MNAT1 component of CDK activating kinase)
- MPC2 (mitochondrial pyruvate carrier 2)
- NABP1 (nucleic acid binding protein 1)
- NREP (neuronal regeneration related protein)
- NRG1 (neuregulin 1)
- NUSAP1 (nucleolar and spindle associated protein 1)
- PHGDH (phosphoglycerate dehydrogenase)
- PKP3 (plakophilin 3)
- PLXDC1 (plexin domain containing 1)
- PLXNA1 (plexin A1)
- PODXL (podocalyxin like)
- POLG2 (DNA polymerase gamma 2, accessory subunit)
- POLR3F (RNA polymerase III subunit F)
- REG1CP (regenerating family member 1 gamma, pseudogene)
- RFPL2 (ret finger protein like 2)
- RFX1 (regulatory factor X1)
- RITA1 (RBPJ interacting and tubulin associated 1)
- RNASEH2A (ribonuclease H2 subunit A)
- RPL18 (ribosomal protein L18)
- SH3BP5 (SH3 domain binding protein 5)
- SIKE1 (suppressor of IKBKE 1)
- SLC22A1 (solute carrier family 22 member 1)
- SLC30A10 (solute carrier family 30 member 10)
- SMYD3 (SET and MYND domain containing 3)
- SNAPC3 (small nuclear RNA activating complex polypeptide 3)
- SPPL2B (signal peptide peptidase like 2B)
- SRC (SRC proto-oncogene, non-receptor tyrosine kinase)
- STIMATE (STIM activating enhancer)
- SYK (spleen associated tyrosine kinase)
- TCERG1 (transcription elongation regulator 1)
- TDP2 (tyrosyl-DNA phosphodiesterase 2)
- TNK2 (tyrosine kinase non receptor 2)
- TRIM13 (tripartite motif containing 13)
- UBE2C (ubiquitin conjugating enzyme E2 C)
- VWA7 (von Willebrand factor A domain containing 7)

Down-regulated or lower (29):
ARHGAP19 ATXN1 CCKAR CREB1 DCAF8 DNASE1L1 DSP EGFR ELK4 FBLN2 FOXG1 GNAI2 GNAI3 GNPAT GZMK HNRNPH2 HSPA1A IDH1 IL16 ITCH ITIH3 ITM2B KIF18B LRP3 MACF1
NPY4R OXCT1 PLCB3 STAT5B
